Organism: Homo sapiens
Source: Enrichr library LINCS L1000 Chem Pert
Set type: genes differentially expressed after treatment with a drug or compound
Resource: https://clue.io/

Up-regulated or higher (64):
- ACOT7 (acyl-CoA thioesterase 7)
- ALMS1 (ALMS1 centrosome and basal body associated protein)
- ASGR2 (asialoglycoprotein receptor 2)
- B3GALT1 (beta-1,3-galactosyltransferase 1)
- BAX (BCL2 associated X, apoptosis regulator)
- BLK (BLK proto-oncogene, Src family tyrosine kinase)
- BZW2 (basic leucine zipper and W2 domains 2)
- CASP10 (caspase 10)
- CDK13 (cyclin dependent kinase 13)
- CDR1 (cerebellar degeneration related 1)
- CYP2A7P1 (cytochrome P450 family 2 subfamily A member 7 pseudogene 1)
- DCAF6 (DDB1 and CUL4 associated factor 6)
- DICER1 (dicer 1, ribonuclease III)
- DPYSL3 (dihydropyrimidinase like 3)
- EDA (ectodysplasin A)
- ERBB3 (erb-b2 receptor tyrosine kinase 3)
- FAM120A (family with sequence similarity 120 member A)
- FASTKD2 (FASTK mitochondrial RNA regulator 2)
- FERMT2 (FERM domain containing kindlin 2)
- GYS1 (glycogen synthase 1)
- HACD3 (3-hydroxyacyl-CoA dehydratase 3)
- HIF1A (hypoxia inducible factor 1 subunit alpha)
- HLA-DRA (major histocompatibility complex, class II, DR alpha)
- HMGN4 (high mobility group nucleosomal binding domain 4)
- HSPH1 (heat shock protein family H (Hsp110) member 1)
- IDH1 (isocitrate dehydrogenase (NADP(+)) 1)
- IGHM (immunoglobulin heavy constant mu)
- IMPG1 (interphotoreceptor matrix proteoglycan 1)
- INVS (inversin)
- ITGA8 (integrin subunit alpha 8)
- KAZALD1 (Kazal type serine peptidase inhibitor domain 1)
- LAMA3 (laminin subunit alpha 3)
- LINC01565 (long independently transcribed non-coding RNA 1565)
- MELK (maternal embryonic leucine zipper kinase)
- NFATC3 (nuclear factor of activated T cells 3)
- NR0B1 (nuclear receptor subfamily 0 group B member 1)
- NR0B2 (nuclear receptor subfamily 0 group B member 2)
- NR2E1 (nuclear receptor subfamily 2 group E member 1)
- NUBP2 (NUBP iron-sulfur cluster assembly factor 2, cytosolic)
- NXT1 (nuclear transport factor 2 like export factor 1)
- P4HA2 (prolyl 4-hydroxylase subunit alpha 2)
- PIP (prolactin induced protein)
- PTCD1 (pentatricopeptide repeat domain 1)
- PTK2B (protein tyrosine kinase 2 beta)
- RNF34 (ring finger protein 34)
- SH3BP5 (SH3 domain binding protein 5)
- SYNE2 (spectrin repeat containing nuclear envelope protein 2)
- TANK (TRAF family member associated NFKB activator)
- TBC1D31 (TBC1 domain family member 31)
- TCTA (T cell leukemia translocation altered)
- TDRD3 (tudor domain containing 3)
- ZNF287 (zinc finger protein 287)
- ZNF783 (zinc finger protein 783)
- ZNF787 (zinc finger protein 787)
- ZNF79 (zinc finger protein 79)
- ZNF83 (zinc finger protein 83)
- ZNF862 (zinc finger protein 862)
- ZNHIT2 (zinc finger HIT-type containing 2)
- ZNHIT3 (zinc finger HIT-type containing 3)
- ZNHIT6 (zinc finger HIT-type containing 6)
- ZSCAN12 (zinc finger and SCAN domain containing 12)
- ZSCAN16 (zinc finger and SCAN domain containing 16)
- ZYX (zyxin)
- ZZEF1 (zinc finger ZZ-type and EF-hand domain containing 1)

Down-regulated or lower (134):
- LPCAT4 (lysophosphatidylcholine acyltransferase 4)
- RBM48 (RNA binding motif protein 48)
- ZNF10 (zinc finger protein 10)
- SPDL1 (spindle apparatus coiled-coil protein 1)
- BUB1 (BUB1 mitotic checkpoint serine/threonine kinase)
- RENBP (renin binding protein)
- RGS9 (regulator of G protein signaling 9)
- EDDM3B (epididymal protein 3B)
- GTF2E2 (general transcription factor IIE subunit 2)
- ENPP1 (ectonucleotide pyrophosphatase/phosphodiesterase 1)
- DUSP4 (dual specificity phosphatase 4)
- PTGES (prostaglandin E synthase)
- APMAP (adipocyte plasma membrane associated protein)
- TMED10 (transmembrane p24 trafficking protein 10)
- LCOR (ligand dependent nuclear receptor corepressor)
- IL22RA1 (interleukin 22 receptor subunit alpha 1)
- CCR1 (C-C motif chemokine receptor 1)
- LRRC15 (leucine rich repeat containing 15)
- CEP135 (centrosomal protein 135)
- IL27RA (interleukin 27 receptor subunit alpha)
- CTH (cystathionine gamma-lyase)
- NAXD (NAD(P)HX dehydratase)
- GGA2 (golgi associated, gamma adaptin ear containing, ARF binding protein 2)
- CIAPIN1 (cytokine induced apoptosis inhibitor 1)
- THAP11 (THAP domain containing 11)
- BCLAF1 (BCL2 associated transcription factor 1)
- ATF7IP (activating transcription factor 7 interacting protein)
- GM2A (ganglioside GM2 activator)
- NRG1 (neuregulin 1)
- ATP6V0A1 (ATPase H+ transporting V0 subunit a1)
- TMEM230 (transmembrane protein 230)
- ACTG1 (actin gamma 1)
- CFLAR (CASP8 and FADD like apoptosis regulator)
- CD7 (CD7 molecule)
- DCUN1D4 (defective in cullin neddylation 1 domain containing 4)
- SLC2A6 (solute carrier family 2 member 6)
- NQO2 (N-ribosyldihydronicotinamide:quinone dehydrogenase 2)
- LYRM1 (LYR motif containing 1)
- TMEM97 (transmembrane protein 97)
- ARHGEF18 (Rho/Rac guanine nucleotide exchange factor 18)
- ELOC (elongin C)
- CA12 (carbonic anhydrase 12)
- CLTCL1 (clathrin heavy chain like 1)
- DNAJC6 (DnaJ heat shock protein family (Hsp40) member C6)
- PTPN1 (protein tyrosine phosphatase non-receptor type 1)
- PPAN (peter pan homolog)
- CDADC1 (cytidine and dCMP deaminase domain containing 1)
- EDN2 (endothelin 2)
- ERBIN (erbb2 interacting protein)
- SSBP2 (single stranded DNA binding protein 2)
- SUGCT (succinyl-CoA:glutarate-CoA transferase)
- PTGDR (prostaglandin D2 receptor)
- SYK (spleen associated tyrosine kinase)
- AP3D1 (adaptor related protein complex 3 subunit delta 1)
- MAPK13 (mitogen-activated protein kinase 13)
- PTPN21 (protein tyrosine phosphatase non-receptor type 21)
- KIFBP (kinesin family binding protein)
- PPIB (peptidylprolyl isomerase B)
- XK (X-linked Kx blood group antigen, Kell and VPS13A binding protein)
- DDX49 (DEAD-box helicase 49)
- AKT1 (AKT serine/threonine kinase 1)
- GMNN (geminin DNA replication inhibitor)
- CCDC59 (coiled-coil domain containing 59)
- ZFAND5 (zinc finger AN1-type containing 5)
- FNDC4 (fibronectin type III domain containing 4)
- NAV2 (neuron navigator 2)
- PSMC4 (proteasome 26S subunit, ATPase 4)
- ARHGAP33 (Rho GTPase activating protein 33)
- CLTA (clathrin light chain A)
- ITGB5 (integrin subunit beta 5)
- DLGAP4 (DLG associated protein 4)
- C5 (complement C5)
- GMFB (glia maturation factor beta)
- PPIC (peptidylprolyl isomerase C)
- ERG28 (ergosterol biosynthesis 28 homolog)
- FASTKD1 (FASTK mitochondrial RNA regulator 1)
- GULP1 (GULP PTB domain containing engulfment adaptor 1)
- ARID5B (AT-rich interaction domain 5B)
- CHRDL1 (chordin like 1)
- XBP1 (X-box binding protein 1)
- ARHGAP32 (Rho GTPase activating protein 32)
- IMPDH1 (inosine monophosphate dehydrogenase 1)
- PIGB (phosphatidylinositol glycan anchor biosynthesis class B)
- TEX41 (testis expressed 41)
- NUP133 (nucleoporin 133)
- SNCA (synuclein alpha)
- API5 (apoptosis inhibitor 5)
- VCL (vinculin)
- NRIP3 (nuclear receptor interacting protein 3)
- HBB (hemoglobin subunit beta)
- CDKN2D (cyclin dependent kinase inhibitor 2D)
- CTDP1 (CTD phosphatase 1)
- CTDSP1 (CTD small phosphatase 1)
- CORIN (corin, serine peptidase)
- ADAM28 (ADAM metallopeptidase domain 28)
- CEP170 (centrosomal protein 170)
- CDC14B (cell division cycle 14B)
- ABCB6 (ATP binding cassette subfamily B member 6 (LAN blood group))
- CPNE6 (copine 6)
- BLZF1 (basic leucine zipper nuclear factor 1)
- CCL8 (C-C motif chemokine ligand 8)
- CTAGE1 (cutaneous T cell lymphoma-associated antigen 1)
- SLC5A6 (solute carrier family 5 member 6)
- CACNB1 (calcium voltage-gated channel auxiliary subunit beta 1)
- CBFA2T2 (CBFA2/RUNX1 partner transcriptional co-repressor 2)
- ANKRA2 (ankyrin repeat family A member 2)
- KLK13 (kallikrein related peptidase 13)
- CHRNA4 (cholinergic receptor nicotinic alpha 4 subunit)
- NPY (neuropeptide Y)
- INTS9 (integrator complex subunit 9)
- FAM163A (family with sequence similarity 163 member A)
- EIF3M (eukaryotic translation initiation factor 3 subunit M)
- HAX1 (HCLS1 associated protein X-1)
- IGFBP1 (insulin like growth factor binding protein 1)
- JMJD7 (jumonji domain containing 7)
- CDKL3 (cyclin dependent kinase like 3)
- AAGAB (alpha and gamma adaptin binding protein)
- GRID2 (glutamate ionotropic receptor delta type subunit 2)
- ZNF132 (zinc finger protein 132)
- MNAT1 (MNAT1 component of CDK activating kinase)
- GABBR2 (gamma-aminobutyric acid type B receptor subunit 2)
- ANK1 (ankyrin 1)
- ARHGAP28 (Rho GTPase activating protein 28)
- SPAG7 (sperm associated antigen 7)
- UBE2J1 (ubiquitin conjugating enzyme E2 J1)
- CLEC7A (C-type lectin domain containing 7A)
- PLEKHJ1 (pleckstrin homology domain containing J1)
- CCNH (cyclin H)
- NOTCH1 (notch receptor 1)
- KRT12 (keratin 12)
- ADAM18 (ADAM metallopeptidase domain 18)
- KCTD5 (potassium channel tetramerization domain containing 5)
- EIF5A (eukaryotic translation initiation factor 5A)
- PTPN13 (protein tyrosine phosphatase non-receptor type 13)

Gene set: CPC006 HA1E 24H-ag14361-25.0
